Hydrazine-45 mg/kg in Water-Rat-Kidney-1d
Rattus norvegicus, Enrichr library DrugMatrix

Set type: genes differentially expressed in rat or human cells and tissues after a compound
Resource: https://ntp.niehs.nih.gov/drugmatrix/

Up-regulated or higher (428):
Glul, Rbm39, Manba, Pamr1, Auh, Cltc, Cmpk1, Iah1, Atp6v0b, Serp1, Atp6v0e2, Snx2, Rin2, Il5, Atp5pb, Cryab, Slc22a12, Spats2, Ciao2a, Mrps16, Ppp1r1b, Pgrmc1, Tsen34, Atp5mc2, Cycs,
Ccdc47, Sult1c2a, Snx5, Smad5, Upb1, Macrod1, Pccb, Sostdc1, Taf11l1, LOC685548, Mtch2, Ankrd13c, Lypla2, Btbd1, Bcas2, Sds, Tmem14c, Scp2, Cox19, Cr1l, Bkgd, Ndufs2, Sec22b, Nudt4, Slc19a1,
Hnmt, Taldo1, Slc39a8, Slco1a1, Shisa5, Vmp1, Tmed9, Tfrc, Wls, Atp5f1d, Arf4, Hmgn1, Sptbn1, Psma4, Rps11, Rhoa, Pacc1, Sdhb, Mrfap1, Ccdc80, Ak3, Slc30a9, Minpp1, Maf1, Ptpro,
Tjp1, Tmlhe, Ywhah, Crb3, Rraga, Atp6ap2, Son, Rpl32, Prkra, Ndufb5, Hspe1, Rpl29, Ammecr1l, Aldh6a1, Glod5, Ctsd, Vdac3, Rpl6, Slc48a1, Atp6v1c2, Scoc, Echdc2, Psma1, Enpep, Ndufa3,
Mrpl17, Aspg, Immt, Ivd, Dnaja2, Epcam, Abhd14b, Btf3, Uqcrc2, Scrn2, Fahd1, Efr3a, Umod, Vps25, Eci3, Cnppd1, RGD1565889, Mrpl53, Coq7, Nubp1, Adi1, Timm23, Klk1b3, Dnpep, C18h18orf32,
Glyatl2, Map4k3, Cth, Pmvk, Mrps23, Usp5, Ldhd, Slco1a8, Pxmp4, Tdp1, Cdipt, Snx3, Rpl23, P4hb, Golga7, Mrps35, Calb1, Echs1, Sypl1, Pip4k2c, Lactb2, Peli1, Tceal9, Gclc, Rtcb,
Zfyve21, Rack1, Tpt1, Rbbp7, Psmb7, Hbs1l, Ldha, Prdx1, Cd63, Bzw1, Galnt11, Sert1, Timm21, Asb8, Mpc1, Aadat, Gbe1, Ermp1, Fam91a1, Spcs3, UGT1A6, Dstn, Eif5, Hao2, Ran,
Gclm, Serf2, Vdac2, Tomm22, Rnps1, Kcna2, Pbld1, Idi1, Mrps12, Ces1c, Hsd11b2, Gars1, Bri3, Ankrd10, Tmem147, Mtmr2, Dpp4, Pcbp1, Sdhd, Tmem256, Dnajc9, Cryz, Rnf5, Selenof, Crym,
Eef1b2, Gadd45a, Atp1b1, Canx, Ndufa5, Chmp5, Odc1, S100a16, C10h5orf15, Tmed2, Cdh1, Srsf5, Cndp1, Gabarap, Mrps28, Ppfia4, Acta2, Zeb1, Tnc, Stmp1, Mrpl28, Bloc1s5, Sf3b2, Nit1, Tubb4b,
Cbx6, Tceal8, Lamtor1, Ctbp1, Sdcbp, Pgk1, Mecom, Banf1, Fmo3, Pnp, Srsf11, Rps19, Larp4b, Timm13, Anp32e, Slc3a1, Esd, Pecr, Hpgd, Slc17a5, Thada, Txn1, Tbca, Wbp2, Rnf19a,
Anapc5, Ppp1r1a, Hadh, Ndfip1, Hprt1, Mrps33, Fh, Higd2a, Kifc1, Ak4, Rps3a, Cdo1, LOC690109, Tspan1, Smagp, Ndufa10l1, Mrps7, Psmc5, Guk1, Slc38a3, Mdh2, Acsl3, Stat3, HIAT1, Ramp2,
Uba2, Dek, Ppp1r36, Eif4a1, Wdr12, Arl2bp, Itpa, Lrp2, Znrf1, Degs1, Adora3, Pole4, Stmn1, Arhgap27, Tuba1b, Sparc, Hs1bp3, Kdelr1, Tff3, Mal2, Popdc2, Ppp1cc, Defb1, Acadm, Ndufaf8,
Rps10, Hdac6, Ccni, Mif, C1qbp, Cyb5a, RGD1561181, Atp5f1a, Plekhb2, Mpnd, Pyroxd2, Rnf10, Slc25a10, H1f0, Bckdhb, Trappc6a, Sod1, Hoga1, Tns1, Plekhf1, Nat8f3, Cops9, Lsm12, Slc7a12, Zfand6,
Slc6a18, Slc25a33, Ethe1, Mtmr6, Pfdn1, Cnn3, Agxt2, Gpx2, Slc35b3, Hcfc1r1, Kiaa1191, Rab29, Pfdn5, Gtf2h5, Kgd4, Ndufb8, Micos10, Mettl3, Mccc1, Cela1, Ppp2ca, Ppp3ca, Apoo, Prkar2a, Ivns1abp,
Pttg1ip, Rrp1, Ahcy, Herpud1, Psma6, Ndufb11, Zfx, Csad, Rps8, Anpep, Csde1, Nnt, Sec11a, Gp2, Babam2, Dpp7, Fbxl5, Eif4g2, Npc2, Osgin1, Slc25a3, Smim14, Akr7a3, Txnip, Ppa1,
Rbpms2, Ndufs7, Tardbp, Cib1, Ovca2, Inmt, Kctd6, Atp1b3, Tmem183a, Coprs, Ssr2, Acss2, Cisd1, Cox5a, Snw1, Adss2, Lamp1, Phb2, Dynlt3, Hsbp1, Tagln2, Calm2, Atp5mc3, Hmgn3, Pkig,
Etnk1, Gc, Sumo3, Mrpl16, Prph, Gdi2, Coa5, Rmnd5a, Ptpn11, Stard7, Gamt, Mcee, Wfdc2, Atp5f1c, Rheb, Sub1, Cdc50a, Pgam1, Ubl3, Fxyd2, Tpm4, Wdr83os, Gsta3, Fbxo9, Stx7,
Tspan3, Bckdk, Rab11a

Down-regulated or lower (172):
Mpst, Acaa1b, HIST1H4B, Folr1, Pabir1, Rarres2, Gda, Dapk1, Ywhag, Fbp1, Dusp7, Senp6, Spp2, Slc22a1, Prxl2b, Ralb, Akr1a1, Zfp36l1, Hand1, Shmt2, Id2, Ptcd3, Marcks, Crtap, Ctsh,
Nlgn2, LOC120101643, Akr1b1, Rpl39, Tgoln2, Hspa8, Ptgr2, Ccng1, Apcs, Selenop, Nr1h4, Gpx3, Glb1, Pts, Nop58, Palm2akap2, Slc37a4, Gatm, Lman1, Cmbl, Plpbp, Igfbp5, Cnot7, Lyz2, Dcxr,
Ibsp, Rab11fip5, Tmem176a, Fahd2a, Msrb1, Irf2bpl, Tyrobp, Slc7a9, Lamp2, LOC103690178, Cfl1, Dgkg, Cxcl16, Tln1, Fst, Dcn, Ddc, Hspa5, Galnt2, Msl2, Copz1, Cyp2e1, Clcnka, Ldhb, Neurl2,
Pals1, Dmgdh, Clic2, G6pc1, Rpl12, Mtarc2, Mxd4, Atp2b1, Hrg, Pck1, Atp6v1f, Mrpl18, Perp, Cdhr5, Iqsec2, Grhpr, Cox7b, Rpl10, Stt3b, Capn15, Prodh2, Lzts2, Maf, Thra, Wdfy1,
Spop, Vapb, Ssr4, Capg, Pah, Glmp, Atad3a, Ccl6, Ptprj, Sephs2, Cwc27, Add3, Cstb, Anxa5, Inhbe, Tst, Adh1c, Ptpn23, Rpl10a, Scnm1, Igfbp3, Slc6a8, Rcor1, Hexa, Nf1,
G0s2, Rhoc, Bsg, Psph, Slc16a1, Nr2f2, Rps17, Clybl, Atp5mc1, Calml4, Kansl2, Cd74, Chd1l, Cltrn, Abhd17c, Abcc4, Plpp3, Kdm5b, Rrp7a, Apoe, Dao, Fads1, Fth1, Use1, Retsat,
Gldc, Mtdh, Fn3k, Sat2, Rpsa, Gstp1, Mrpl43, Acsm2, Nsmaf, RT1-Da, Cxxc5, Rbp1, Fyttd1, Slc4a4, Igsf11, Cox7a2l, Nrep, Rab4a, Tpp1, Acaa2, Wsb2, Slc3a2
